Gene set: AFTPH
Species: Homo sapiens
Database: Harmonizome dataset CM4AI KOLF21J CRISPRi Gene Perturbation Atlas
Description: aftiphilin.  (NCBI Entrez Gene Database, 54812)
Set type: gene perturbation
Association: gene-gene perturbation associations by differential expression of gene A following perturbation of gene B
Measurement: gene expression by RNA-seq

Increased expression (219):
TMPRSS11F, DSG3, CEP295NL, UCN2, GABRA4, TNFRSF4, TNFRSF9, KHDC3L, OR7A17, OR10A2, NOD2, TNNI1, ALK, GPR52, MPEG1, ADGRE3, OR52A5, CELF3, SPINK6, PON1, LACTBL1, SPINK14, PRDM16, TIE1, RNASEL,
IL23R, PRSS21, SMCO1, GPR78, SPDEF, IRX1, HIC1, SERTM1, SPON2, LGALS2, MYO1A, MYO1G, CLEC14A, CYP27B1, OVCH2, RNF39, THEMIS, ZC3H11B, SLC22A16, TMEM276-ZFTRAF1, CLXN, SMIM38, RAB6D, EPOP, CCN3,
PHF24, ERVW-1, ARX, ODAPH, TMEM225B, LOC122526780, SPMIP9, CIMIP2A, CIMIP2C, CSP2, REELD1, CHD9NB, CIMAP1D, C1orf202, MYH8, MUSTN1, TMPRSS4, IL31RA, CLIP4, AKR1D1, TMIE, ARL5C, GGT5, PRB2, FAM3D,
SLAMF6, SLC9A4, PRRT4, MYPN, TSPAN8, FAM228A, GATA2, NPIPB8, BLNK, TACR2, GSC, ZNF98, ADAM2, ARHGAP20, KLK11, KLF4, SST, KLK5, PTPN20, SLC17A8, TAPBPL, ZC3H12D, RBM24, TPPP2, PTHLH,
SCNN1B, GDPD4, RGS8, SIAH3, EREG, IL13, GOLGA6C, SLC52A1, SLC6A12, TBC1D10C, CPA2, TTC9B, GLOD5, AQP7, CERKL, APBB1IP, EXTL1, DNAH12, SHOX2, SHISA8, LMOD3, HSPB2, IER5L, GPD1, AQP1,
C10orf105, EPN3, TSKS, SRD5A2, THEM5, LYZL4, FRMPD2, BPIFC, PADI3, PF4V1, GOLGA8T, CLNK, ITGAL, OXER1, PATE3, MMP3, ORM2, ZNF417, CITED1, HFE, EXD1, SERPINB5, ALOX15B, DDI1, HPGDS,
FAM25G, PLGLB2, NUTM2B, CARNS1, CCNA1, ZNF804A, VWF, GDA, MBTD1, SRPRA, CDC123, POC1B-DUSP6, MFAP3, ZGPAT, IFITM10, CDK3, LPAR4, MYO1E, NAA30, SDR42E1, BMP8B, DGCR6L, PRR13, SRRM4, GDNF,
PTK2B, SIN3B, H3C10, LMNB2, IMP3, RFX1, NAP1L4, PRKAR1B, PPT2, GOSR2, VPS26B, SEPTIN2, LRPPRC, NAPRT, FBXO16, ATP5MC2, PLK2, NME3, C3orf49, H3C1, IQSEC3, GHRHR, CFAP70, INHBE, TRIM17,
METAP1, TMEM63C, TSG101, EPHX2, RND3, SFRP1, SACK1F, TESMIN, CD63, ARL17A, CDADC1, SRM, KAT5, PALB2, MIDN, KDM5C, RPL30, PIGT, ZNF414

Decreased expression (102):
C4orf51, FBN2, SHLD3, OMA1, ZNF563, INMT, SPDYE18, IRX5, REP15, OXT, DR1, YPEL4, OR6A2, LTBR, MADCAM1, C16orf54, MBIP, THRSP, CNGA4, NPNT, PCDHB10, PCDHB13, TAS2R5, LTC4S, ENPP6,
INHBA, RAB9B, NPIPB7, HGF, SH2D6, EFNA1, ALDOB, ANPEP, ANXA9, TPTE2, TEX11, TEDC1, EBF3, BCL2L10, CASS4, PRSS51, LIME1, GRAMD2A, PLEKHN1, NUTM2G, STRC, ITPKA, INCA1, BCLAF3, TEP1,
DYNC2H1, HIVEP3, LRRC27, LRRC37A2, TCTN2, HRH3, IGFBP6, COL18A1, THAP12, TNFAIP6, COX16, GP6, DENND6B, CRIM1, TLE2, SCAF4, IMPDH1, POLD4, PDZD11, SOBP, SWAP70, RDH13, MACF1, PPIL3, SEC23B,
TXNDC17, NUBPL, MFGE8, EPM2AIP1, CUBN, AHCYL1, ARHGEF10L, ILRUN, WDSUB1, APLP2, C3orf18, ALOX12, SERPINF1, PCDHA9, MAT1A, SLC1A4, SEPTIN4, TMEM132B, C2CD3, MMADHC, XYLT2, ZNF892, DLGAP5, PRRC2C, SIT1,
CGAS, AFTPH
